# GSE126463_5_v_2_pomalidomide_human

Organism: Homo sapiens
Source: Harmonizome dataset RummaGEO Drug Perturbation Signatures
Set type: drug perturbation
Association: gene-drug perturbation associations by differential expression of gene following drug perturbation
Measurement: gene expression by RNA-seq

pom 24h 1 disease multiple myeloma /variation wild type um pomalidomide 24 hours mm.1s human cell line peripheral blood vs arid2 kd disease multiple myeloma /variation knockdown non treated mm.1s human cell line peripheral blood (RummaGEO, )

Increased expression (1258):
AAAS, AARS1, ABCB6, ABHD12, ABHD14B, ABHD3, ABHD4, ABHD5, ABHD6, ABT1, ACAD11, ACADM, ACBD5, ACBD6, ACO2, ACOD1, ACOXL, ACSS1, ACY1, ACYP1, ADAM23, ADAM28, ADCY1, ADCY6, ADIPOR1,
ADPGK, ADRB2, ADTRP, AEN, AFDN, AGAP3, AGBL5, AGMAT, AGO4, AGPAT3, AHCY, AIFM2, AIM2, AJM1, AKIRIN1, ALAS1, ALDOB, ALDOC, AMDHD2, AMFR, AMMECR1, AMPD1, AMZ2, ANKRA2, ANKRD13B,
ANKRD13D, ANKRD23, ANKRD29, ANKRD37, ANKRD39, ANKRD40, ANKRD44, ANKRD50, ANKRD52, ANKRD9, ANKS6, ANKZF1, ANXA7, AP1S2, AP1S3, AP2A2, APBA3, APIP, APOBEC3C, APOBEC3H, APOL1, APOO, APPL2, ARB2A, ARHGAP32,
ARID5B, ARL2, ARL5B, ARL8A, ARMC2, ARPC1A, ARRB2, ARSA, ASAH1, ASAP2, ASCC3, ASNS, ASTN2, ATF3, ATG10, ATG4D, ATG9A, ATM, ATOX1, ATP5F1A, ATP5F1B, ATP5F1C, ATP5MC1, ATP5MC3, ATP5MG,
ATP5MK, ATP5PB, ATP5PO, ATP6V0A1, ATP6V0B, ATXN1L, ATXN2L, AURKAIP1, B4GALNT1, B4GALNT4, B4GALT3, B4GALT5, BABAM2, BAD, BAX, BBC3, BCL11B, BDH1, BEX2, BFSP2, BICD2, BIRC3, BIVM, BLCAP, BMAL1,
BOD1, BOLA2B, BRSK1, BTBD3, BTG2, BTN2A2, BTN3A1, BTN3A2, C11orf98, C1D, C1orf174, C1orf216, C1QTNF6, C3orf18, C3orf52, C3orf70, CAMTA2, CAPRIN2, CARMIL1, CARNMT1, CASC3, CASP1, CASP8, CAV1, CAV2,
CBLN2, CBX6, CBX7, CC2D1B, CCDC137, CCDC144A, CCDC167, CCDC169-SOHLH2, CCDC22, CCDC32, CCDC90B, CCDC93, CCL4L2, CCNB3, CCND1, CCND2, CCNG1, CCNI, CCPG1, CCT3, CD200, CD200R1, CD28, CD48, CD58,
CD70, CD80, CDC14A, CDC34, CDC42SE1, CDC45, CDIPT, CDK6, CDPF1, CDV3, CEBPB, CELSR2, CELSR3, CEND1, CENPX, CEP135, CEP295NL, CFAP97, CHAC1, CHAF1B, CHCHD10, CHCHD4, CHEK1, CHI3L2, CHIC1,
CHLSN, CHMP4B, CHORDC1, CHPT1, CIAO2A, CIAPIN1, CIC, CISD1, CIZ1, CLCN5, CLDND1, CLIC2, CLSTN1, CLTA, CLTB, CLU, CLUH, CLYBL, CNST, CNTN1, COA4, COG4, COL24A1, COMMD3, COMMD3-BMI1,
COPS7A, COQ2, COQ9, CORO7-PAM16, COX17, COX4I1, COX6C, COX7A2, COX7A2L, COX7C, CPEB3, CPM, CPNE5, CPT1B, CR2, CRTC3, CRY2, CSNK1E, CSRNP2, CTDNEP1, CTDSP1, CTNNA2, CTNND2, CTSD, CUL1,
CXCL10, CYCS, CYRIB, CYSTM1, CYTIP, DAPK1, DAPP1, DCBLD1, DCP1B, DCPS, DCTN4, DDB2, DDIT3, DDX11, DDX59, DEAF1, DECR1, DENND1C, DENND2B, DENND4B, DENND5B, DGAT1, DGAT2, DGKE, DGKG,
DGLUCY, DHCR7, DHRS11, DHRS13, DHX30, DIP2A, DIRAS1, DKK1, DLGAP3, DMAP1, DNAJA3, DNAJC1, DNAJC11, DNAJC4, DOCK10, DOCK3, DOCK8, DOK2, DOT1L, DPF2, DPF3, DPM1, DPY19L1, DPYSL2, DRAM1,
DST, DSTYK, DTX3, DUSP22, DUSP7, DVL1, DVL2, DVL3, DYNLT4, E2F1, E2F5, ECI1, EDA2R, EEF1B2, EEF1D, EEF1G, EEF2, EI24, EIF1, EIF1B, EIF2AK3, EIF3K, EIF4A2, EIF4B, EIF4G3,
EIF5A2, ELL, ELMO1, ELMOD1, ELOVL4, EML5, ENDOG, ENO1, ENO2, ENOSF1, ENSA, ENTPD5, ENTR1, ENTREP2, ENTREP3, EPN1, EPRS1, ERGIC1, ERI3, ERLIN1, ESRRA, ESYT2, ETS1, ETV5, EXOC6B,
EXOSC1, EXTL3, EZH2, FAAH2, FAM131A, FAM135A, FAM162A, FAM167A, FAM169A, FAM50A, FANCA, FANCE, FAR2, FARP2, FASN, FASTKD1, FASTKD4, FAT1, FBH1, FBRS, FBXO10, FBXO2, FBXO22, FBXO44, FBXO45,
FBXW7, FCHSD1, FCMR, FCRL6, FCRLA, FDXR, FEZF1, FGD4, FGFR1, FHIT, FHL2, FKBP11, FKBP4, FKBP8, FLCN, FLRT3, FLYWCH1, FNDC3A, FNDC3B, FOXJ2, FOXO4, FOXP1, FOXRED2, FRA10AC1, FRMD6,
FRY, FSIP2, FUNDC2, GAB2, GABARAP, GABARAPL1, GABARAPL2, GABRR2, GADD45A, GALC, GALK2, GALNT11, GALNT3, GAMT, GATD1, GCN1, GCNT2, GCSAM, GDI1, GEMIN8, GFRA1, GGCT, GGT7, GIGYF1, GIT1,
GJD3, GLG1, GLS2, GNAZ, GNG7, GNL3L, GNPAT, GNPDA1, GNPDA2, GNS, GOLGA1, GOLGA8A, GOLGA8B, GOLM1, GOLT1A, GOLT1B, GPRIN1, GPS2, GPT2, GPX4, GRAMD1A, GRAMD2B, GREB1, GRHPR, GRIK4,
GRPEL2, GSDMC, GTF2A1, GTF2IRD1, GTF3A, GTF3C6, HACD3, HAVCR2, HBB, HBD, HBS1L, HCCS, HCLS1, HCN3, HEMK2, HERPUD1, HEXA, HGS, HHAT, HIF1AN, HIGD2A, HINT3, HIVEP1, HIVEP2, HMCES,
HMGA1, HMGCS1, HMOX1, HMOX2, HOMER1, HRAS, HS1BP3, HS6ST1, HSDL1, HSDL2, HSF4, HSPA8, HSPA9, HSPG2, IARS1, ICAM1, ICAM2, ICAM3, IDS, IER5, IFI27L1, IGFBP3, IKBKB, IL10RA, IL12A,
IL15RA, IL23A, IL2RG, IL4R, IL6ST, ILDR2, IMPDH2, INAVA, INKA2, INPP1, INPP5B, INPP5E, INPPL1, INSIG1, IP6K2, IPO5, IPPK, IQCB1, IRAK1, IRF4, ISCU, ITGA6, ITGA8, ITGB8, ITM2A,
ITPKB, ITPKC, IZUMO4, JAKMIP2, JARID2, JKAMP, KCMF1, KCNA2, KCNN3, KCP, KCTD1, KCTD20, KGD4, KHNYN, KIAA0319L, KIAA1191, KIAA1217, KIAA1549, KIF1C, KIFBP, KLC3, KLHL15, KLHL17, KLHL2, KLHL21,
KLHL27, KLHL4, KLHL5, KLHL6, KLRC1, KMO, KPNA6, KY, L2HGDH, LAGE3, LAMC1, LAMP3, LAMTOR4, LAPTM4A, LAPTM5, LARS1, LATS2, LAX1, LCOR, LDB2, LDHD, LDLR, LIN7A, LMBR1L, LOC102724023,
LONP1, LPXN, LRFN3, LRP12, LRPPRC, LRRC28, LRRC70, LTA4H, LTAP1, LYPLA1, LYPLA2, LZTR1, MACROD2, MAGEF1, MAGI2, MAMDC4, MAN1A1, MANEA, MANEAL, MAP2K2, MAP3K10, MAP3K12, MAP3K13, MAPK12, MAPK13,
MAPK3, MAPK6, MAPK8IP3, MAPRE3, MAPT, MARK4, MARS1, MAU2, MBOAT1, MBTPS1, MCC, MCCC2, MCM4, MCM5, MCM6, MCM7, MCRIP1, MCRIP2, MDM2, MEAF6, MED12, MEF2D, MEGF8, MERTK, MESP1,
METTL3, MFAP3L, MGAT4B, MGAT5B, MGRN1, MIB1, MIB2, MICAL1, MICOS10, MIEN1, MINK1, MLLT1, MLLT3, MMUT, MOGAT1, MOGAT3, MPC2, MPLKIP, MPV17, MPZ, MPZL3, MREG, MRFAP1, MRNIP, MROH1,
MRPL1, MRPL15, MRPL17, MRPL24, MRPL34, MRPL41, MRPL49, MRPS24, MRPS5, MRPS6, MRRF, MSANTD3, MSH2, MSH6, MSMO1, MTA1, MTCH2, MTFP1, MTFR1L, MTG1, MTHFD1, MTM1, MTMR12, MTSS2, MTUS1,
MUC20, MVP, MYB, MYPOP, MYRIP, MYT1, N4BP2L1, NABP2, NADK, NAE1, NALCN, NAMPT, NASP, NAT9, NCAM2, NCK2, NDNF, NDST1, NDUFA3, NDUFA6, NDUFA8, NDUFAF6, NDUFAF8, NDUFB4, NDUFB5,
NDUFB9, NDUFS3, NDUFS8, NDUFV1, NECAB3, NECTIN1, NECTIN3, NEDD4L, NEFM, NEGR1, NETO2, NEURL4, NFE2L1, NFE2L3, NFKB2, NFX1, NGRN, NINJ1, NKAIN2, NLRP1, NLRP11, NLRP5, NME1, NME3, NME8,
NONO, NOP10, NOP53, NOTCH1, NPC1, NPC2, NPM1, NPM3, NPRL3, NPTN, NRBP1, NRDC, NRN1, NSD3, NSF, NSFL1C, NTPCR, NUAK1, NUDT15, NUDT16L1, NUGGC, NUTF2, OAF, OGDH, OMA1,
OPN3, ORC3, OSBPL1A, OSTM1, OXCT1, P2RX5, P4HTM, PABPC1, PABPC1L, PABPC4, PACC1, PACSIN3, PALM3, PAQR4, PARD3B, PARD6A, PARP10, PATZ1, PCDHA4, PCDHB11, PCID2, PCMTD2, PCNA, PCP4, PCYOX1L,
PDCD11, PDE4B, PDE6D, PDLIM3, PDPK1, PDPR, PDZRN4, PECR, PEDS1, PELP1, PER1, PEX2, PFDN2, PFKFB2, PFKM, PGAP6, PGM1, PHF1, PHF2, PHF21A, PHGDH, PHKA1, PHLDA3, PHLPP2, PHPT1,
PHYH, PHYHIP, PHYKPL, PI4KB, PIAS4, PIDD1, PIGU, PIK3IP1, PIP4K2C, PIR, PITHD1, PKHD1L1, PLA2G12A, PLA2G4A, PLAAT2, PLAAT4, PLAC8, PLCB1, PLCL1, PLCXD2, PLEK, PLEKHA8, PLEKHB2, PLEKHJ1, PLEKHM2,
PLIN2, PLK3, PLSCR1, PLTP, PLXNC1, PMAIP1, PMS1, PMVK, PNPLA6, PODXL2, POFUT1, POGK, POGLUT2, POLH, POLM, POLR3G, PORCN, POU2AF1, PPARGC1A, PPIF, PPM1D, PPP1R11, PPP1R15A, PPP1R16B, PPP1R26,
PPP2R2D, PPP2R5B, PPP6R1, PPP6R2, PPT1, PRCC, PRDM1, PRDM4, PRICKLE2, PRIM2, PRKAG2, PRKX, PRMT1, PRPF3, PRPS1L1, PRR29, PRR7, PRRG2, PSAT1, PSMA7, PSMB4, PSMB5, PSMB6, PSMC4, PSMC5,
PSMD2, PSMD7, PSMD8, PSME4, PTCD3, PTGES2, PTPN14, PTPN22, PTPRD, PTPRM, PWP1, PWWP3A, QARS1, QTRT1, R3HCC1, RAB11FIP3, RAB1A, RAB27A, RAB28, RAB29, RAB30, RABGAP1, RABGGTA, RABGGTB, RACK1,
RAD23A, RALGAPA1, RALGDS, RALY, RAMP3, RAP1A, RAP2A, RAPGEF1, RASA2, RASGRP3, RASSF2, RASSF8, RAVER2, RBM47, RDX, RELB, RELN, RENBP, REPIN1, REV3L, REX1BD, REXO1, RFC4, RFNG, RFX5,
RGMA, RGS1, RGS14, RGS2, RIC1, RIMS3, RINL, RNASE3, RND3, RNF103-CHMP3, RNF111, RNF122, RNF19B, RNF207, RNF216, RO60, RPGRIP1L, RPIA, RPL12, RPL14, RPL15, RPL17-C18orf32, RPL18, RPL23, RPL23A,
RPL26, RPL27A, RPL28, RPL29, RPL36, RPL38, RPL6, RPL7A, RPS12, RPS15, RPS15A, RPS19, RPS19BP1, RPS24, RPS25, RPS27L, RPS4X, RPS6KL1, RPS7, RPS8, RRAGA, RSAD1, RTCA, RTCB, SACK1G,
SAFB2, SAMD1, SAMD9L, SCAMP3, SCARB1, SCOC, SCPEP1, SCRIB, SCYL3, SDHAF3, SDHC, SEC11C, SEC14L2, SEC22C, SEC24C, SECISBP2L, SEL1L, SELENON, SELENOS, SEM1, SEMA3C, SEMA4B, SEMA6D, SERBP1, SESN1,
SESN2, SFXN4, SGIP1, SGK1, SGSH, SGSM2, SH3GL1, SH3GLB2, SHISA5, SHROOM4, SIDT1, SIDT2, SIK3, SIRAL2, SIRPA, SIRT2, SLAIN1, SLAMF7, SLC16A9, SLC17A5, SLC23A1, SLC25A11, SLC25A12, SLC25A19, SLC25A20,
SLC25A3, SLC25A4, SLC25A45, SLC25A5, SLC25A6, SLC27A2, SLC27A4, SLC2A12, SLC2A13, SLC2A3, SLC35D1, SLC35F5, SLC35H1, SLC39A13, SLC39A3, SLC3A2, SLC41A1, SLC47A1, SLC49A4, SLC5A6, SLC66A1, SLC6A9, SLC7A11, SLC7A6, SLC9B2,
SLCO4C1, SMARCA2, SMARCC2, SMG5, SMIM20, SMIM29, SNPH, SNX12, SNX29, SNX8, SOAT1, SOD2, SOWAHC, SPAG1, SPARC, SPATA18, SPEF2, SPPL2B, SPTBN4, SQSTM1, SRGN, SS18L1, SSBP4, ST13, ST6GAL1,
ST8SIA4, STAP1, STBD1, STK32C, STK38L, STK4, STON2, STYX, SUB1, SUCLG1, SULF1, SUMF2, SURF2, SYCP3, SYNE1, SYNGR3, SYPL1, SYSRN, TAF9B, TAFA5, TANC2, TAOK1, TARS1, TBC1D1, TBC1D9B,
TBCA, TBCCD1, TCEAL1, TCOF1, TEC, TET3, TEX261, TEX30, TFG, TG, TGIF2, THOC5, TIMCC, TIMMDC1, TIPIN, TIRAP, TK2, TLE5, TLR6, TM2D3, TM7SF2, TM7SF3, TMED3, TMED4, TMEM144,
TMEM184B, TMEM201, TMEM230, TMEM250, TMEM38A, TMEM38B, TMEM39B, TMEM41A, TMEM52, TMEM63B, TMEM68, TMEM74B, TMPRSS15, TMSB15C, TMUB1, TNFRSF10A, TNFRSF10B, TNFRSF10D, TNFRSF14, TNFSF9, TNIP2, TNPO1, TOB1, TOLLIP, TOM1L2,
TOR3A, TP53I13, TP53I3, TP53INP1, TP53INP2, TRIAP1, TRIB1, TRIB3, TRIM22, TRIM25, TRIM32, TRIM37, TRIM65, TRIM69, TRIO, TRIP10, TRPM8, TRPS1, TRPT1, TSEN15, TSGA10, TSPAN4, TSPAN7, TSTD1, TTBK2,
TTL, TUT7, TXK, TXLNA, TXN2, UAP1L1, UBA1, UBAC1, UBE2D1, UBE2G2, UBE3C, UBQLN4, UBR1, UCHL1, UCKL1, ULK1, ULK3, UNC13C, UNC45A, UNKL, UQCRB, UQCRC1, UQCRFS1, UQCRH, URGCP,
USP32, USP4, USP48, VCP, VDAC2, VIM, VKORC1, VPS13B, VPS26C, VPS41, VPS8, VWCE, WDR17, WDR6, WDR76, WHRN, WIPF1, WNK2, WSCD1, XBP1, XPC, XPNPEP1, XYLT1, XYLT2, YBX3,
YIF1A, YOD1, YWHAG, ZCRB1, ZDHHC14, ZDHHC18, ZDHHC4, ZDHHC8, ZEB1, ZFPM1, ZFTA, ZHX2, ZNF215, ZNF260, ZNF275, ZNF280B, ZNF337, ZNF341, ZNF367, ZNF37A, ZNF394, ZNF444, ZNF496, ZNF512B, ZNF524,
ZNF608, ZNF672, ZNF768, ZNF775, ZNF780A, ZNF783, ZP3, ZSCAN26

Decreased expression (1625):
DAGLB, PDIA3, RTL10, LGMN, COL12A1, ARL6IP1, SPINT1, RAB11FIP1, RSRC2, ARHGAP17, STT3B, SDC2, EFHC2, MIA3, HNRNPC, TFAP2C, PSRC1, LGALS3, PYCR3, CRYBG3, CDC42EP4, NCMAP, ERI2, RAP2C, EMP1,
MAN2A1, DHTKD1, ARPC2, GRAP, WDR1, NANS, RBM3, TJP2, PPIG, MMD, KIAA1671, HMGB2, PLK1, SEPTIN8, ACBD7, SLC43A2, PTPN3, PTPRG, UBA3, MTMR14, PPP1R3B, CUEDC1, ARHGAP45, AK1, SPTAN1,
CCAR2, UBA7, PDLIM5, PRR5L, DYRK4, TMPO, NAV1, TMED9, EXT2, LMO7, TXNIP, ARID3B, ABCG1, TSPEAR, SNRPD3, MTMR10, SAP30L, FBXO7, DEPDC1, ZNF480, FBXO5, GNAI1, TRAF3IP3, CCDC149, MKRN1,
ZNF283, RWDD2A, PCDHGC3, MICAL2, HIP1, EIF2AK1, DNAJC5, TBL1XR1, HJURP, TOM1L1, SEMA4A, PARN, TIPE1, CALHM2, CENPF, MYH9, BTN1A1, KIF23, UBE2C, CCZ1B, ANP32E, FAM168B, TACC2, CTDSP2, MRFAP1L1,
ARHGAP11A, LAIR1, TBXA2R, CD151, NELL2, STARD5, POTEF, MON1B, POLR3H, CTSO, UBE2L6, TBC1D8, SPINK2, SLC39A9, F13A1, BTN2A1, ARFGEF1, DOCK7, TRIOBP, SEPHS1, CD276, SEC24D, TXNDC15, ALG2, PIK3C3,
CSTF1, STARD8, POLE3, TAF7, ATG16L2, FRMD4B, KIFC3, PARP8, REEP4, CCDC88A, CHD4, KCTD2, CREB3L4, ST3GAL6, MESD, HMGB3, NFILZ, HELZ, VOPP1, MAD2L1, BZW2, ATP9A, GPD2, ST7L, IFIT3,
CTSS, SCMH1, DGUOK, MOXD1, MTLN, SERPINH1, LINC02610, TSPAN13, PON2, AKAP13, LPIN2, GLUL, BIN2, VKORC1L1, FLNA, RETREG3, ENTPD7, SMIM15, ARHGAP31, ARID1A, TPX2, MGARP, SLC46A3, CDK1, YY1AP1,
BBS10, C16orf54, PSD4, CCDC28A, ATE1, CAPN2, PEX11B, AP1B1, ARF3, CENPA, RXRA, CHRDL1, EPB41, HLA-C, REXO5, CTNNA1, ANKRD10, TOM1, TNIK, TSPAN33, STYK1, NDC1, APOBEC3F, LANCL2, EPAS1,
IQSEC1, FCHSD2, CMTR1, PTMA, ELF4, MTNAP1, LSP1, KIF3B, GIMAP6, RCCD1, TENT5C, IST1, JRK, YWHAH, CORO1C, KIF22, TTC7A, TRIM38, NPHP4, CHST15, TAF15, HNRNPLL, SUN2, DDIT4, PLCD1,
SDHA, FMNL3, RHBDF1, DOK4, TOP2A, TAF2, ADAMTS19, MED28, CDK14, BMP8A, ERC2, PRR15, BMPR2, TMCC3, SNRPA1, ZNF266, TGFBR3, CPNE3, TTF2, GINS3, RTKN2, ZFYVE28, UROD, PIMREG, CDKN1B,
DDX6, IL13RA1, LDLRAD4, RAB20, KALRN, GPD1L, C1orf21, COMMD2, SH3KBP1, TLN2, MYO1E, COASY, CX3CR1, B3GNT9, SH2D3A, CFAP298, MED10, SPC25, PRNP, INO80, LGI2, DNM1L, PICALM, ACTN4, HTRA2,
TOR1B, UTP3, BTBD6, PSME3IP1, HERC6, SMOC1, VCL, ZNF521, CAMKK2, GLDC, TMEM229B, TREML2, HDAC7, ZNF121, CD63, LMNA, SDC1, ODF2, RCC1, ARHGAP19, CDC20, SULF2, ZBP1, CTDSPL, NOD2,
CHST11, PTTG1IP, NPR2, DARS2, LRRFIP1, TRERF1, ELOVL1, DESI2, C11orf96, TMEM132E, CAMK1D, MYEF2, DLGAP5, SRSF2, ZNF467, MYOZ1, NDRG1, PRKCA, OTULINL, CEP55, PAG1, SMIM30, GLE1, TPM4, CXXC5,
BCL11A, SEPTIN2, STK39, SIX4, ACAP1, PTPN7, DGCR2, PSTPIP2, TLE1, LMBR1, CD53, ADD1, EIF4H, SCN9A, DCTN3, EIF2AK4, NEK2, ZCCHC24, CIRBP, UGCG, ARHGEF9, RCOR3, RGS9BP, CANX, ITSN2,
SIN3B, STK10, CBFA2T3, HOMER2, RNF141, SGO2, CRTAP, ZFAND3, MTMR1, TARS3, TGFBI, RAD21, PIPOX, NSUN2, MZB1, NFIX, UNC13B, NPAS2, PIK3R4, LRP10, PITPNA, RCC2, PIP4K2B, HMG20B, ACOX1,
PBK, PCBP2, CLDN10, ARHGEF3, NOL6, SPDL1, KIFC1, PFKFB3, ENOX2, PPFIBP1, RTP4, ADAMTS3, HLA-DMB, TMX1, CLINT1, TMEM109, CTNS, ARL8B, CKMT1A, P4HA2, ZBTB7C, TPST2, STRN3, USP54, FKBP5,
UBE2E2, PPP1R13L, SLC31A1, RORC, RAD51AP1, NR1D1, IQGAP2, UGP2, LSR, PHF20, GLB1, DCP2, MXD4, SNAPIN, MKKS, LOC102724428, RORA, CTSB, RABAC1, CDCA3, MYL6, MFAP1, TEX9, CSNK2A2, TNS3,
SLC71A2, SIPA1L1, CCN2, SEC14L1, TPGS2, SPRY1, SSR3, FAM86B1, GLRX, SETBP1, IKZF1, NCOA3, PRSS16, PLCL2, PLS3, IFT57, DCC, TRAF5, TMEM119, ABTB2, UFM1, PARVB, PEPD, CIITA, RSBN1L,
KLF7, AURKA, RPRD1B, CDCA8, ZNF33B, JUP, ZNF462, NCAPG2, KIF18A, DGKD, MYD88, GAS2L3, GRSF1, TROAP, IQGAP3, AMPD3, AIRIM, PDE4DIP, PPIC, HLA-F, SCAMP1, CHIT1, SLC25A24, BUB1, VTI1A,
EHD3, ZNF395, PABIR2, OPTN, ERBIN, MBD4, SLC24A1, AIF1, FIGN, NF1, PLXNB1, MAMDC2, KCNJ11, APOL6, SATB1, GNAS, AP3S2, AACS, METTL23, TPBG, ZNF75D, IL7, VSIR, CHCHD7, QTRT2,
HASPIN, CD38, THRAP3, CLSTN2, BBX, USP36, CABIN1, RABIF, DROSHA, CGN, SOAT2, TIMP1, PRXL2B, SLC30A5, TCF12, RASA4B, ZDHHC16, ZNF432, SACK1D, OLFML2B, HID1, SELPLG, AMY2B, CMA1, CKAP2L,
USP9X, SUMO2, PRC1, DCUN1D2, DHX8, DTX3L, CFLAR, CXCL11, ZNF652, MARCHF6, COPG1, SLC39A10, PMEL, STING1, DDIT4L, FANCD2, KRR1, TMPRSS2, F2RL3, P2RX4, TAOK3, MAML3, TCF19, ARL6IP5, LPP,
PLEKHG3, SLC35E1, TRAM1, PFKL, PLXND1, SLC25A46, TDP1, FOXM1, DCAF1, TSPAN3, RBMX, AFF1, RAB11A, SMOX, ILDR1, SFT2D2, SLC43A3, ERP44, SEPTIN11, PHLDA1, ASIC5, GRAPL, MPG, PHB2, ZFP91,
PDGFC, TACR1, ADA, RASA4, ARID2, ST3GAL5, NCAPH, PRR13, DDI2, GBP6, ATP6V0E1, LITAF, APP, RAB17, CDC25B, APOBEC3G, KIF24, PIK3CA, RRP1B, ZHX1, CCNC, ACTG1, RHPN1, UBE2QL1, EML4,
CXCR3, ADCY7, C2CD2L, KIF20B, SH2D3C, SERINC2, CNN2, ATG5, STAP2, SERTAD2, CAB39, MYH7B, ACSL1, KCNA5, AAMDC, DCAF4, WWC2, C21orf91, C14orf132, RHOA, TMEM63C, YTHDC1, FCRL4, PPP1R9A, H2AX,
SYNCRIP, PTPRA, PTMS, OTUB2, EEF2K, CMBL, APOL3, METTL16, SLC25A14, DNAJC9, NSMF, HS3ST1, VPS45, PARPBP, TJP1, CD9, DELE1, CLIP2, PLEKHA7, CUX1, CCNB1, NUDT3, DDR2, GPRC5D, PROSER1,
CD68, RNF138, NTN4, VWA5A, TTK, FXYD5, TRIM40, DOCK5, BASP1, DAB2, POLR2M, RASSF6, PGAM4, GTF3C4, LIME1, CLPTM1L, NANOS1, DDO, CIAO2B, GADD45B, GSPT1, CLIC1, SYTL1, IGSF11, CELF2,
CNTNAP2, COPS8, CNOT6, MXD3, PLK2, NT5C2, DNMT3B, MAP4, ZMIZ1, DCAF6, SLC33A1, CORO1A, MAVS, RAN, MASTL, LAMB3, FMNL1, PLXNA2, DDX41, NCALD, RSPH4A, FAM78A, NUCKS1, PRKAR2A, PLXNA1,
SPRR2A, HNRNPD, TRIP13, ARG2, ANKH, RALGPS2, MAPK1, USP53, PARM1, LY6E, HSD17B4, TMEM132A, WLS, IL32, FERMT1, ATAD1, KRCC1, SNCAIP, GFOD1, FZD6, ERBB3, ARHGAP27, RAPGEF5, ADGRG1, P2RX1,
CCDC125, ITGB1, IFNGR1, SH2B3, TRIM44, KLF6, EMILIN1, ADM, C21orf58, PPM1H, ZNF41, CLTC, ASAH2B, PBX1, MEN1, SSBP3, ASPM, ICOSLG, CCDC97, ZNF765, NSD2, CCNF, PRKD3, PIGT, SPCS1,
ZDHHC23, MYO1B, PALD1, PDLIM2, KHDRBS1, TENT2, BTG1, AKR1B10, FAM120A, TIMELESS, PYCARD, PRRC1, CITED2, ANXA2, GALNTL6, LRRC59, SPNS1, MKS1, SERINC3, GOLM2, CD164, MEF2A, KIF4A, IRF2BP2, GNG12,
GIGYF2, NUS1, TRA2B, PTPN13, GRK2, CENPO, ZMYND11, TICRR, SAE1, TNFRSF11A, CLIC5, HDGF, OAZ3, SHCBP1, SPTSSA, EIF4G1, CPNE2, WNT5A, KLC4, UGT2B17, SELENOP, PTGR3, SIPA1L3, RRAS2, RNF4,
CDC27, VSTM4, TSC22D1, ZNF69, CD207, ENPP1, STK35, COMMD10, ZFAND6, ZNF681, ITSN1, IKZF5, SERAC1, CXCL13, STOM, HMGB1, RLIM, WASHC5, EID1, PTTG1, BCOR, MBNL3, IL18R1, EMP2, ACBD3,
MYOM2, PARVG, CSRNP1, GLYR1, SURF4, SNTB1, IMMT, SLC16A10, KLF5, EIF4EBP2, NIPAL3, TRIQK, H3-3B, GRN, CALHM5, RCAN3, DIPK2A, INCENP, WASF1, ARPC5, METAP2, UCK2, SSR1, RSPRY1, ASB2,
NCAM1, RRM2, BACE1, ADGRG5, LIX1L, GANC, STT3A, RUFY1, NT5C1A, VDR, CASP7, ANTXR2, ANLN, PAFAH1B2, MMAB, DYRK1A, IREB2, ARHGAP42, COL27A1, AGGF1, KIF20A, KLHL8, STMN1, KLF13, IDH2,
KIF18B, KNL1, STAMBP, NFKB1, SGO1, BRIP1, MMP12, HNRNPA3, SH3D19, YPEL2, RNF168, DIRAS2, NUDT16, RRBP1, ARL15, MLEC, CARD6, ACVR2B, MAPKAPK5, LRIG3, COMMD9, SSH2, PRR11, IRF1, GALNT14,
STYXL2, SRSF3, PLEKHH3, NAPSA, TAX1BP3, XPO6, CYSLTR1, REEP5, FAM120AOS, PIGR, SMC4, KLHL3, EMB, ADAM15, RHOQ, ARF4, NEURL1B, ALPK1, NUSAP1, WAPL, AGTPBP1, PRPF38B, CTHRC1, PDCD7, PDLIM1,
AASS, RAMAC, EPHX1, SKA1, CD300A, UGT2B15, ARHGAP35, ZDHHC3, P4HB, TXNDC5, SIN3A, MYO18A, SKA2, GNB4, COA1, PARL, PVR, LEFTY2, MGAT5, UBQLN2, ANAPC15, YWHAQ, CEACAM21, PERP, PPIA,
PPP1R9B, UBE2T, KBTBD8, SLC35B2, HNRNPA2B1, ABITRAM, KIF21B, ANAPC5, C17orf75, GPSM3, EXD2, RIN3, KIF11, PKP4, DPYSL3, SLAIN2, PDGFB, CDC37L1, IER5L, AGK, MRPL9, DERL3, BIRC2, HAUS1, CKS2,
BMF, SYK, USP1, GYG1, COQ7, ANGEL1, ZNF704, LUZP1, KCNA1, CFAP58, CDC23, TUBA1C, ABR, AIDA, SRP68, STIL, BHLHA15, MSRA, E2F8, ILK, MAP7D1, CYTH4, WDFY3, SETD2, NEO1,
HMGXB4, RAD23B, VIPR1, BARD1, TBC1D4, GAS6, SP2, ANXA6, ZG16B, LAP3, ATXN7L1, TMEM86A, BUB1B, FAM177B, SRSF6, QPCT, CACNB3, TMEM14A, SSBP2, NHSL2, DCTN5, BIRC5, DDX56, VPS26A, EAF1,
FABP5, RHBDF2, CLMN, GLI3, C6orf15, CCP110, ADGRE5, ESRP1, CD99, SECTM1, B4GALT4, EFNA3, ATP8B2, CTTNBP2NL, ESYT1, DDX5, AP1G1, TRMT5, PKN3, RACGAP1, MACF1, SULT1A3, GPC4, OSBPL2, GPN1,
HYOU1, ESCO2, CHRNA1, RAD18, MANF, SET, FANCI, LTBP4, RGS10, ITGB7, KIAA1143, WDR82, KCNH8, KNSTRN, GEN1, NRAS, FOXJ3, RUNX1, GOLGB1, TP53I11, INKA1, PDIA6, SETD1B, HAPSTR1, SIPA1L2,
TMED10, TPCN1, APBA2, TMEM9, ANTXR1, MX2, PSPC1, ELP3, MYCL, CENPI, SLCO5A1, GIPC1, SH3BP5, PARP4, PAFAH1B1, KIF15, EHBP1L1, CAMK4, MACROH2A1, LRFN4, ANXA11, MORC1, MSI2, KAT2B, HMGN5,
CCNG2, ADA2, ELMOD2, PPP1R18, ST14, VANGL1, RPS6KB2, SCD, MYBPC2, SUN1, PRKCB, TMEM219, VPS37B, ZKSCAN2, LASP1, CAMK2A, TMEM183A, NUP50, SPNS2, SAPCD2, RTF1, RALB, SFMBT2, ACTR3, OS9,
KRABD5, KDM4C, SLC2A11, IL17RC, RBM38, BROX, LZTFL1, SNRPA, PEG10, IVD, GLIPR2, LPCAT4, EMID1, FBXW2, CASK, ARHGAP4, DSPP, APOLD1, RBBP5, ALS2CL, DNAJC3, MGLL, SORT1, PHLDB1, LZTS2,
CD59, SESN3, VPS72, HSD11B1, LGR4, TOX, RSPH3, NHERF1, ALOX5AP, ITGB5, DZIP1, XXYLT1, SLFN13, SFXN1, LIMA1, DYNLL1, ATP1A4, ESPL1, CXCL16, WDR37, MYCBP, OSBP, EHD4, MIS12, SEPTIN9,
DEPDC1B, TBX15, TRIM8, YWHAE, TMEM214, ARFGAP3, ADD2, DZIP3, ATXN7L3B, PRPF38A, R3HCC1L, SAMHD1, WBP1L, ARSI, KPNA2, P2RY8, CALM2, STK17A, BSPRY, TGFA, MZT1, MSN, GANAB, RNASE1, CFH,
IFI30, TREX1, GBP4, TKTL1, CTSZ, NQO1, DNAAF11, ABI1, RAI14, AURKB, MKI67, CDCA5, ERMAP, PHF19, MFSD1, HBEGF, ELOVL3, PHF20L1, HSPA12A, RTN3, CNDP2, FATE1, UGDH, PRPSAP1, SRSF7,
NRCAM, SARS2, INAFM2, SLCO3A1, GOLGA8S, PRKCQ, LEPROT, MYCN, SLC7A8, BCR, BAG5, ALOX5, RBM8A, HHLA2, TMEM92, BLVRA, ID3, ARHGAP18, KCNQ3, ATP2B4, YWHAB, HIVEP3, HOOK2, SMARCB1, LYN,
ABCD2, MOB3B, BLMH, PLIN3, MYO7A, MRPL40, MRPL45, FBXL12, NUF2, ARHGAP22, INIP, FAM111A, S100A10, GTSE1, GALNT10, JADE2, ABRAXAS2, CENPL, SGPP2, KDELR3, PTGS1, INF2, SH3RF1, PLOD2, LHFPL2,
KDM3A, DENND6B, AANAT, HPS3, POGLUT3, LAMP5, FTH1, SMG7, HSPA5, TNFRSF13B, MGST3, HNRNPH3, TM9SF3, KIF2C, HMMR, MTR, VPS37A, GNG2, MTPN, RRAS, HEBP2, SLC30A9, FAM117B, SOX2, APOBEC3B,
CNTNAP1, KAT6A, TUG1, IQGAP1, BRD8, CHMP4C, PIF1, TBL1X, PIGM, IFFO2, P2RY6, NUCB2, MYL12A, ZNF710, PNPO, SFPQ, CREG1, LGALS3BP, RNF145, ATP11A, MYO5C, MPRIP, UXT, CDC40, NIPAL2,
MRPL37, PTP4A3, PPIP5K2, MAP3K7CL, DSE, TMEM255B, CDC25C, H2AZ2, HMGN2, PROS1, TMEM50A, HS6ST2, ANAPC1, RTN4RL2, LPIN1, PDGFD, SMARCD1, KLF10, RXRG, CCDC6, MXI1, PITPNM3, SCN3A, DCBLD2, OSBPL10,
RPN1, SLC37A4, KIF14, FMN1, FHOD1, FOXO3, TPMT, FUT8, SAV1, KCTD3, ARL2BP, BLNK, VPS35, TMSB4X, PDIA4, FZD4, TCN2, SOCS2, EFCAB14, SMTN, CHD9, SND1, PPTC7, TMEM178B, MAGI3,
TRIM59, RCSD1, TUBB4B, FAM13A, EPB41L2, DBI, CENPE, CD109, BRD3OS, HLA-A, PLA2G4C, KCNMB4, QSOX1, CCDC24, RAB7A, NOL4L, UBALD2, PRORP, DENND6A, TMBIM6, TRPV2, PPP2R2B, HDAC4, CEMIP2, MAP3K1,
PIM2, DSEL, NDUFV2, DIAPH3, TPM3, VPS26B, CCDC136, MAGEH1, PINK1, FLOT2, ARK2C, TMT1A, NCAPG, PPP6C, SLC1A4, SF3B2, PSD3, MPZL1, GTF2I, VPS4B, CBX5, TRIM14, CXXC4, AZIN1, BAZ1A,
GSTO1, LDLRAP1, RASSF3, SARAF, CDC42EP3, DDB1, TDRKH, DLGAP4, ZNF790, TMEM63A, RCAN1, FAM171A1, BCL9, PIGS, IL4I1, NCAPD2, LDHA, MAP2K6, PLEKHA6, EPB41L1, GGA2, CDYL2, LRRC47, CCNB2, PPM1B,
CORO1B, RBM23, CAP1, ID2, SLC15A3, FBXL7, PRELID2, PAQR8, CFAP54, PCDH12, MAPKAPK2, INPP4A, SHTN1, MMP16, KDELR1, SPRY3, NEIL2, SPC24, LGALS1, TPD52L2, MELK, LARP1B, RNF26, HMGN3, TMED2,
CCDC51, AHNAK, CTTNBP2, KANSL3, EIF4E2, EPB41L5, GUCY1A1, PTK2B, VPS39, GBP1, DEK, WNT10A, ACTN1, CDK18, SPAG5, TK1, ANKRD13A, ASIC1, DHDDS, TINF2, ARHGAP6, RAB37, ANAPC13, CAPN1, UBE2Q2,
KIF16B, DBF4B, MILR1, C6orf89, SEC61A1, YWHAZ, DENND3, GORASP2, SEC61B, PPP2R5A, ARHGAP9, OCRL, KDM4A, SLFN11, TIMP2, REEP1, MTDH, SPSB1, RPRD1A, UACA, SMC1A, ASAP1, MAL2, VPREB1, HNRNPUL1,
DDX39A, CCNA2, C1RL, TOX4, SH3PXD2A, ITGA2, GALNT6, CDCA2, UCP2, RPS6KB1, HLA-B, BUB3, LOXL4, SVIL, ATF7IP, SNX20, TUFT1, TRIM29, PROC, EIF5AL1, C1orf226, RPN2, MKNK1, SHPK, CPAMD8,
BIN1, SCN5A, TUBG2, RTN4, BCL2L11, PLPP6, RAB3B, LZTS1, DARS1, PRELID1, ZBED11, RNF6, SEC63, MAN1C1, FYCO1, MYLK, CRYBA2, ABRACL, LMNB1, MEIS1, DUSP4, CERK, CKS1B, PRMT2IP, KCNS3,
PDCD2, TRIP12, MFAP3, SLFN5, BTC, ADAR, ARRDC4, CALM1, TUBA4A, SS18, CCT5, BBS2, ENC1, OGFOD1, TES, CYFIP1, ARFGEF3, CHMP5, ERCC6L2, HDAC9, PLP2, RASA3, ZNF3, RARA, TESK1,
RPL7L1, ZNF629, HSPB8, IRF2BPL, DAAM1, JPT1, SH2B2, MIS18A, NIP7, ECT2, ZKSCAN1, DENND4A, TACC3, SLC16A14, SRP14, ATP10B, ADGRL2, NEK4, ZNF692, RBFOX2, STAT3, SEPSECS, ZYX, TRAK1, HLA-DRA

Study: GSE126463
Link: https://rummageo.com/term-search?q=GSE126463
